# CPC006 HCC515 24H-sb 225002-11.1

Organism: Homo sapiens
Source: Enrichr library LINCS L1000 Chem Pert
Set type: genes differentially expressed after treatment with a drug or compound
Resource: https://clue.io/

Up-regulated or higher (27):
- AAGAB (alpha and gamma adaptin binding protein)
- ALG12 (ALG12 alpha-1,6-mannosyltransferase)
- ATXN2L (ataxin 2 like)
- CD47 (CD47 molecule)
- CDK17 (cyclin dependent kinase 17)
- CHRNA4 (cholinergic receptor nicotinic alpha 4 subunit)
- CYP51A1 (cytochrome P450 family 51 subfamily A member 1)
- ETHE1 (ETHE1 persulfide dioxygenase)
- FGA (fibrinogen alpha chain)
- GFI1B (growth factor independent 1B transcriptional repressor)
- HAUS5 (HAUS augmin like complex subunit 5)
- ISL1 (ISL LIM homeobox 1)
- ITGB5 (integrin subunit beta 5)
- LONRF3 (LON peptidase N-terminal domain and ring finger 3)
- MAP2K2 (mitogen-activated protein kinase kinase 2)
- MAP4K5 (mitogen-activated protein kinase kinase kinase kinase 5)
- MEIS3P1 (Meis homeobox 3 pseudogene 1)
- MT1G (metallothionein 1G)
- MTMR7 (myotubularin related protein 7)
- NBR1 (NBR1 autophagy cargo receptor)
- NCR3 (natural cytotoxicity triggering receptor 3)
- PIGB (phosphatidylinositol glycan anchor biosynthesis class B)
- PRUNE1 (prune exopolyphosphatase 1)
- RPN1 (ribophorin I)
- SH3BP5 (SH3 domain binding protein 5)
- SYK (spleen associated tyrosine kinase)
- ZNF443 (zinc finger protein 443)

Down-regulated or lower (18):
- ABHD5 (abhydrolase domain containing 5, lysophosphatidic acid acyltransferase)
- ADAMTS7 (ADAM metallopeptidase with thrombospondin type 1 motif 7)
- APRT (adenine phosphoribosyltransferase)
- BZW1 (basic leucine zipper and W2 domains 1)
- CALU (calumenin)
- DUSP26 (dual specificity phosphatase 26)
- FZD2 (frizzled class receptor 2)
- GLRX (glutaredoxin)
- GRIK1 (glutamate ionotropic receptor kainate type subunit 1)
- H2BC8 (H2B clustered histone 8)
- H4C4 (H4 clustered histone 4)
- HMGCS1 (3-hydroxy-3-methylglutaryl-CoA synthase 1)
- NAXD (NAD(P)HX dehydratase)
- NRIP2 (nuclear receptor interacting protein 2)
- NRIP3 (nuclear receptor interacting protein 3)
- NUMA1 (nuclear mitotic apparatus protein 1)
- SMNDC1 (survival motor neuron domain containing 1)
- ZNF10 (zinc finger protein 10)
